Organism: Homo sapiens
Source: Harmonizome dataset CMAP Signatures of Differentially Expressed Genes for Small Molecules
Set type: small molecule perturbation
Association: gene-small molecule associations by differential expression of gene following small molecule perturbation
Measurement: gene expression by microarray

Increased expression (97):
- ADAM22 (ADAM metallopeptidase domain 22)
- ADAM23 (ADAM metallopeptidase domain 23)
- ANKZF1 (ankyrin repeat and zinc finger peptidyl tRNA hydrolase 1)
- APOE (apolipoprotein E)
- APOM (apolipoprotein M)
- ARHGAP44 (Rho GTPase activating protein 44)
- BUD31 (BUD31 spliceosome associated protein)
- C8A (complement C8 alpha chain)
- CA9 (carbonic anhydrase 9)
- CACFD1 (calcium channel flower domain containing 1)
- CALD1 (caldesmon 1)
- CBFA2T2 (CBFA2/RUNX1 partner transcriptional co-repressor 2)
- CBLIF (cobalamin binding intrinsic factor)
- CCNK (cyclin K)
- CD47 (CD47 molecule)
- CLCN7 (Cl-/H+ antiporter 7)
- CTIF (cap binding complex dependent translation initiation factor)
- CYP2A6 (cytochrome P450 family 2 subfamily A member 6)
- DDR1-DT (DDR1 divergent transcript)
- DOK1 (docking protein 1)
- DYRK1A (dual specificity tyrosine phosphorylation regulated kinase 1A)
- EFNA3 (ephrin A3)
- EFNB3 (ephrin B3)
- EPN1 (epsin 1)
- ETV7 (ETS variant transcription factor 7)
- FOXN2 (forkhead box N2)
- FRMD1 (FERM domain containing 1)
- GJA8 (gap junction protein alpha 8)
- GNA15 (G protein subunit alpha 15)
- GPC3 (glypican 3)
- GPR153 (G protein-coupled receptor 153)
- HPS4 (HPS4 biogenesis of lysosomal organelles complex 3 subunit 2)
- HYI (hydroxypyruvate isomerase (putative))
- IFI27 (interferon alpha inducible protein 27)
- IFNA14 (interferon alpha 14)
- IGFBP5 (insulin like growth factor binding protein 5)
- IGLJ3 (immunoglobulin lambda joining 3)
- IL11 (interleukin 11)
- JAK2 (Janus kinase 2)
- JAKMIP2 (janus kinase and microtubule interacting protein 2)
- KCNJ5 (potassium inwardly rectifying channel subfamily J member 5)
- KLHL1 (kelch like family member 1)
- LAT2 (linker for activation of T cells family member 2)
- LEPR (leptin receptor)
- LILRA5 (leukocyte immunoglobulin like receptor A5)
- LMF2 (lipase maturation factor 2)
- LPCAT4 (lysophosphatidylcholine acyltransferase 4)
- MAGEC1 (MAGE family member C1)
- MAPK7 (mitogen-activated protein kinase 7)
- MIER2 (MIER family member 2)
- MMP19 (matrix metallopeptidase 19)
- MMP3 (matrix metallopeptidase 3)
- MTAP (methylthioadenosine phosphorylase)
- MYH14 (myosin heavy chain 14)
- NCAN (neurocan)
- NDUFA5 (NADH:ubiquinone oxidoreductase subunit A5)
- NEB (nebulin)
- NFX1 (nuclear transcription factor, X-box binding 1)
- NOL12 (nucleolar protein 12)
- NOP16 (NOP16 nucleolar protein)
- NRSN2 (neurensin 2)
- OASL (2'-5'-oligoadenylate synthetase like)
- ODAD2 (outer dynein arm docking complex subunit 2)
- PCDHA9 (protocadherin alpha 9)
- PCDHB13 (protocadherin beta 13)
- PDE4A (phosphodiesterase 4A)
- PEAK1 (pseudopodium enriched atypical kinase 1)
- PIDD1 (p53-induced death domain protein 1)
- PIK3CD (phosphatidylinositol-4,5-bisphosphate 3-kinase catalytic subunit delta)
- PPP2R3B (protein phosphatase 2 regulatory subunit B''beta)
- PRMT2IP (PRMT2 interacting protein)
- PTGES (prostaglandin E synthase)
- PTPN11 (protein tyrosine phosphatase non-receptor type 11)
- RASSF1 (Ras association domain family member 1)
- RGCC (regulator of cell cycle)
- RND2 (Rho family GTPase 2)
- RPL23 (ribosomal protein L23)
- RUSC2 (RUN and SH3 domain containing 2)
- SAFB2 (scaffold attachment factor B2)
- SCG5 (secretogranin V)
- SLC34A1 (solute carrier family 34 member 1)
- SLC47A1 (solute carrier family 47 member 1)
- SMARCA2 (SWI/SNF related BAF chromatin remodeling complex subunit ATPase 2)
- SMG6 (SMG6 nonsense mediated mRNA decay factor)
- SRRT (serrate, RNA effector molecule)
- ST7 (suppression of tumorigenicity 7)
- TBX6 (T-box transcription factor 6)
- TMCC2 (transmembrane and coiled-coil domain family 2)
- TOB2 (transducer of ERBB2, 2)
- TPMT (thiopurine S-methyltransferase)
- UBOX5 (U-box domain containing 5)
- UPK2 (uroplakin 2)
- VNN2 (vanin 2)
- WDR62 (WD repeat domain 62)
- ZBTB7A (zinc finger and BTB domain containing 7A)
- ZFP36L2 (ZFP36 like 2 zinc finger CCCH-type)
- ZNF589 (zinc finger protein 589)

Decreased expression (98):
ABCA12, ACAD10, ACADSB, ACTR8, ADGRG2, ALPK1, ARHGDIG, ARID3B, ARRB1, BAX, BGLAP, BMP4, C14orf93, CAMKMT, CBL, CBX8, CD79B, CD82, CGA, CIDEC, CRABP1, CSF1R, CYP20A1, DAZAP1, DGCR11,
ELMO3, ENTREP1, ERMAP, ERN2, EVPL, FAM110B, FAM30A, FBXL15, GAA, GAMT, GATA4, GRB7, GSTA4, H2AC14, HDAC11, HIRA, HLA-DMA, HMOX1, KIFC1, KYAT1, LRIG1, MAGI1, MAST3, MFAP2, MFSD11,
MICAL1, MTERF1, MUM1, NEK11, NFKBIB, NPFFR1, OLFML2A, OVGP1, PCDH12, PCDHB3, PCDHGB5, PDE12, PGP, PIM2, PLA2G10, PLA2G4C, PLEKHA6, PPT2, PTOV1, RASAL1, RCN1, RPRD2, SCRN3, SDC3, SECTM1,
SEMA4D, SIGLEC15, SLC26A2, SLC8B1, SLIT2, SMR3A, STAG3, STIM1, STK16, STK25, TEP1, TFAP4, THNSL1, TICAM1, TNS2, TUBA3C, WDR91, ZBTB22, ZKSCAN3, ZNF442, ZNF74, ZNF747, ZSCAN31

Gene set: cefapirin-6790
